Organism: Homo sapiens
Source: Harmonizome dataset NIBR DRUG-seq U2OS MoA Box Gene Expression Profiles
Set type: drug perturbation
Association: gene-drug perturbation associations by differential expression of gene following drug perturbation
Measurement: gene expression by RNA-seq

Increased expression (11):
- UQCRQ (ubiquinol-cytochrome c reductase complex III subunit VII)
- APRT (adenine phosphoribosyltransferase)
- FAU (FAU ubiquitin like and ribosomal protein S30 fusion)
- CALU (calumenin)
- RPLP2 (ribosomal protein lateral stalk subunit P2)
- ARF5 (ARF GTPase 5)
- RPS15A (ribosomal protein S15a)
- SLC16A9 (solute carrier family 16 member 9)
- RPS29 (ribosomal protein S29)
- RPS12 (ribosomal protein S12)
- PSMB3 (proteasome 20S subunit beta 3)

Decreased expression (27):
- RPS7 (ribosomal protein S7)
- MED22 (mediator complex subunit 22)
- TK1 (thymidine kinase 1)
- ATP6V0C (ATPase H+ transporting V0 subunit c)
- ZNF335 (zinc finger protein 335)
- L3MBTL2 (L3MBTL histone methyl-lysine binding protein 2)
- HDDC3 (HD domain containing 3)
- ASCC2 (activating signal cointegrator 1 complex subunit 2)
- HIF1AN (hypoxia inducible factor 1 subunit alpha inhibitor)
- ZNF740 (zinc finger protein 740)
- GLI3 (GLI family zinc finger 3)
- SPCS2 (signal peptidase complex subunit 2)
- DMKN (dermokine)
- PIGO (phosphatidylinositol glycan anchor biosynthesis class O)
- KCTD17 (potassium channel tetramerization domain containing 17)
- ZBTB42 (zinc finger and BTB domain containing 42)
- PKM (pyruvate kinase M1/2)
- HDAC11 (histone deacetylase 11)
- ID1 (inhibitor of DNA binding 1)
- GRN (granulin precursor)
- PLA2G12A (phospholipase A2 group XIIA)
- MEAF6 (MYST/Esa1 associated factor 6)
- FOXO6 (forkhead box O6)
- SSBP4 (single stranded DNA binding protein 4)
- MYL12A (myosin light chain 12A)
- ZNF787 (zinc finger protein 787)
- CMTM7 (CKLF like MARVEL transmembrane domain containing 7)

Gene set: AA-36-YV45_0.01uM
Dose=0.01uM, 5-Nitrosalicylaldehyde, Glucose-6-phosphatase Inhibitors targeting G6PC (Novartis, 66808)
Link: https://pubchem.ncbi.nlm.nih.gov/compound/66808
